Organism: Homo sapiens
Source: Enrichr library HDSigDB Human 2021
Set type: gene signatures collected for Huntington's disease research
Resource: https://www.hdinhd.org/

Genes (171):
ABLIM1, ACAD8, ADRA2A, AGO3, ANKRD11, APEH, APPBP2, ARIH1, ATG12, ATP1B1, ATP2B1, ATRX, B4GAT1, BAG5, BNIP3L, CADM1, CALM1, CALM2, CALM3, CAP2, CASK, CCND2, CCNT1, CDC42BPA, CEP104,
CEP350, CEP68, CHD4, COX20, CSRNP3, CTPS1, DDX24, DICER1, DNAJB14, DYNC1I1, EFNB2, EHBP1, ENC1, EPHA4, EPRS1, FAM13A, FAM169A, FBXO21, FERMT2, FLRT2, FXR1, GABRA1, GABRA2, GAS7, GLG1,
GNAL, GNAO1, GNB1, GPATCH8, GRIA3, GRK3, GSK3B, HIPK1, HRK, IDS, IGF1R, IL6ST, ING1, KCNK10, KDM5A, KIF1A, KIF5C, KLF9, KLHL24, KMT2A, KPNB1, KRAS, MAP9, MARCKS, MBD4,
MED13L, MRPS31, MTPAP, MXD4, MYH10, NAA15, NBN, NCALD, NCOA3, NEK1, NFAT5, NKTR, NR1D2, NRIP1, NRXN1, NUMA1, PALM2AKAP2, PCLO, PHACTR1, PHACTR2, PHF3, PIK3R1, PKN2, PLOD2, PPFIBP1,
PPIG, PPM1A, PPP1R12A, PPP1R9A, PRPF40A, PRRC2C, PSD3, PTPN4, PTPRO, PWP1, RAB14, RABGAP1L, RAP2A, RAPGEF2, RASA2, RBBP6, RBM12B, RBM25, RNF115, RO60, RRAGD, SCAF11, SEC14L1, SEC23IP, SERINC3,
SF1, SF3B1, SIPA1L1, SLC16A7, SLC25A36, SLC35E2A, SLC35E2B, SNCA, SPAG9, SPEN, SPIN1, SRRM2, SRSF11, SYNJ2BP, TCF25, TCF4, TENM3, TERF1, TFAM, TIPRL, TMEM106B, TNPO1, TOX4, TPR, TRAK2,
TSPAN5, TTBK2, TTC3, TTF1, UBN1, UBXN7, UQCRFS1, UQCRFS1P1, USP1, USP33, VCP, VGLL4, WASHC4, WIPI2, WNK1, YY1, ZBTB38, ZBTB43, ZMYM2, ZNF148, ZNF292

Gene set: Coexpressed Gene Module M11A From Cerebral Cortex PMID18849986
Study: PMID:18849986
